# dapsone-1868

Organism: Homo sapiens
Source: Harmonizome dataset CMAP Signatures of Differentially Expressed Genes for Small Molecules
Set type: small molecule perturbation
Association: gene-small molecule associations by differential expression of gene following small molecule perturbation
Measurement: gene expression by microarray

Increased expression (99):
TET3, LIG4, MAZ, C6orf47, FUZ, ST6GALNAC4, L3MBTL1, SNX13, NOCT, CBFA2T2, SPSB3, DDX56, KMT2A, PIAS4, EFEMP2, IGLL3P, FAS, SELPLG, FHIP2B, TAF4B, PDLIM7, ZNF589, HEXIM1, APP, PICALM,
KIAA0894, DHODH, ELOVL5, SC5D, IQCK, OGFR, SLC1A7, BTG2, CAPN15, EMILIN2, SYNJ1, CTDNEP1, MRNIP, FZR1, CCDC106, RBFOX2, ZNF710, TOB2, POFUT1, BMAL1, ADA2, RNGTT, DBT, LILRA2, CEP164,
FOXA1, BPI, MED28, MYH14, TGFBR2, SGSM3, CSF1, MZT2B, SPTLC2, ICAM2, NFATC1, GLP1R, TTLL1, SLC20A2, S100A12, LONRF3, MAPK7, ZFX, ZNF816, BCAP29, ALS2CL, LAMP1, PRUNE1, RAB2A, PHTF2,
CSF2RA, SYNGR1, GRIP2, LDLR, FSCN1, BAZ2A, KRIT1, TAOK2, EEIG1, RDX, CLEC4A, CCDC57, ZEB1, SUGP1, MINAR1, ATP9B, LRRC37A2, DLG4, DAPK3, NIPAL2, FOSL1, IKZF1, H2AC17, SMG7

Decreased expression (97):
- A1CF (APOBEC1 complementation factor)
- AAAS (aladin WD repeat nucleoporin)
- ABHD18 (abhydrolase domain containing 18)
- ACTR3B (actin related protein 3B)
- AGO2 (argonaute RISC catalytic component 2)
- AGPAT3 (1-acylglycerol-3-phosphate O-acyltransferase 3)
- ALPK1 (alpha kinase 1)
- ANKRD40 (ankyrin repeat domain 40)
- ARRB1 (arrestin beta 1)
- ATG16L1 (autophagy related 16 like 1)
- BCORL1 (BCL6 corepressor like 1)
- BRAF (B-Raf proto-oncogene, serine/threonine kinase)
- BTBD2 (BTB domain containing 2)
- C17orf75 (chromosome 17 open reading frame 75)
- C21orf91 (chromosome 21 open reading frame 91)
- CALCOCO1 (calcium binding and coiled-coil domain 1)
- CARM1 (coactivator associated arginine methyltransferase 1)
- COL15A1 (collagen type XV alpha 1 chain)
- DBF4B (DBF4B-CDC7 kinase regulatory subunit)
- DDX31 (DEAD-box helicase 31)
- DHRS9 (dehydrogenase/reductase 9)
- DTX4 (deltex E3 ubiquitin ligase 4)
- EEF1A2 (eukaryotic translation elongation factor 1 alpha 2)
- EGR2 (early growth response 2)
- ERMAP (erythroblast membrane associated protein (Scianna blood group))
- ERO1B (endoplasmic reticulum oxidoreductase 1 beta)
- FAAP100 (FA core complex associated protein 100)
- FAM114A1 (family with sequence similarity 114 member A1)
- FCGR1A (Fc gamma receptor Ia)
- FICD (FIC domain protein adenylyltransferase)
- FUT8 (fucosyltransferase 8)
- GDPD3 (glycerophosphodiester phosphodiesterase domain containing 3)
- GNL3LP1 (G protein nucleolar 3 like pseudogene 1)
- GPR85 (G protein-coupled receptor 85)
- GUSBP3 (GUSB pseudogene 3)
- HPSE (heparanase)
- HSPA4L (heat shock protein family A (Hsp70) member 4 like)
- IFI44L (interferon induced protein 44 like)
- IFIT1 (interferon induced protein with tetratricopeptide repeats 1)
- ITGA2 (integrin subunit alpha 2)
- KIAA0319L (KIAA0319 like)
- KIF13B (kinesin family member 13B)
- KLK5 (kallikrein related peptidase 5)
- KPTN (kaptin, actin binding protein)
- LAIR2 (leukocyte associated immunoglobulin like receptor 2)
- LILRA6 (leukocyte immunoglobulin like receptor A6)
- LINC00260 (long independently transcribed non-coding RNA 260)
- LMAN2L (lectin, mannose binding 2 like)
- LRRC37A3 (leucine rich repeat containing 37 member A3)
- MAP3K14 (mitogen-activated protein kinase kinase kinase 14)
- MAP3K3 (mitogen-activated protein kinase kinase kinase 3)
- MBOAT2 (membrane bound glycerophospholipid O-acyltransferase 2)
- MINDY3 (MINDY lysine 48 deubiquitinase 3)
- MINPP1 (multiple inositol-polyphosphate phosphatase 1)
- MOCS3 (molybdenum cofactor synthesis 3)
- MRPL44 (mitochondrial ribosomal protein L44)
- MYBL1 (MYB proto-oncogene like 1)
- NINJ2 (ninjurin 2)
- OR7E47P (olfactory receptor family 7 subfamily E member 47 pseudogene)
- P2RY6 (pyrimidinergic receptor P2Y6)
- PCSK7 (proprotein convertase subtilisin/kexin type 7)
- PDCL (phosducin like)
- PIR (pirin)
- PLPPR3 (phospholipid phosphatase related 3)
- PYGB (glycogen phosphorylase B)
- QTRT1 (queuine tRNA-ribosyltransferase catalytic subunit 1)
- RAB23 (RAB23, member RAS oncogene family)
- RARS1 (arginyl-tRNA synthetase 1)
- RNF126P1 (ring finger protein 126 pseudogene 1)
- RNF141 (ring finger protein 141)
- RNPEPL1 (arginyl aminopeptidase like 1)
- ROR2 (ROR family WNT receptor 2)
- RPS21 (ribosomal protein S21)
- SNHG20 (small nucleolar RNA host gene 20)
- SPATS2 (spermatogenesis associated serine rich 2)
- SRD5A3 (steroid 5 alpha-reductase 3)
- STBD1 (starch binding domain 1)
- STXBP1 (syntaxin binding protein 1)
- SURF2 (surfeit 2)
- TAF1A (TATA-box binding protein associated factor, RNA polymerase I subunit A)
- TASP1 (taspase 1)
- TCTN2 (tectonic family member 2)
- TGFBR3 (transforming growth factor beta receptor 3)
- TMEM156 (transmembrane protein 156)
- TNNT1 (troponin T1, slow skeletal type)
- TRAF1 (TNF receptor associated factor 1)
- TTPAL (alpha tocopherol transfer protein like)
- TUFT1 (tuftelin 1)
- TWIST1 (twist family bHLH transcription factor 1)
- UAP1L1 (UDP-N-acetylglucosamine pyrophosphorylase 1 like 1)
- UEVLD (UEV and lactate/malate dehyrogenase domains)
- URGCP (upregulator of cell proliferation)
- USB1 (U6 snRNA biogenesis phosphodiesterase 1)
- USP6 (ubiquitin specific peptidase 6)
- WT1-AS (WT1 antisense RNA)
- ZNF747 (zinc finger protein 747)
- ZNF862 (zinc finger protein 862)
